Gene list: A549 ABEXINOSTAT 10NM 72H
Species: Homo sapiens
Database: Enrichr library Sciplex Drug Perturbation Signatures 2025
Set type: genes differentially expressed after treatment with a drug or compound
Resource: https://jaspar.elixir.no/

Up-regulated or higher (500):
RPL8, MLEC, SWAP70, PTPRM, PKP4, THOC2, SDK1, COL4A5, PON2, GDA, MTUS1, NTN4, SPPL3, ANKRD28, H3-3B, LDLRAD4, ELOVL5, VEZT, EIF4G3, SYNE2, RIMS2, CTNNA2, MICU1, DNM3, AHI1,
ARL13B, TGFBI, MARCKS, SMIM29, RPS6, SSH2, ZBTB20, CALD1, GARNL3, MAGI2, PDE4D, ZMYM2, DAAM1, CAMK1D, COL5A2, EXOC6B, IGFBP4, TAX1BP1, RABAC1, AP1S3, BCAR3, UVRAG, PLA2G4A, NR3C1, CDK6,
PRICKLE2, CDC42BPA, HDAC9, FCHSD2, BTBD9, PATJ, EGR1, ZSWIM6, ZMAT4, RNF38, RAB3B, CSTPP1, RARRES1, SYNE1, SLC2A3, LNX1, TBCE, MMD, PLBD2, AGAP1, MARK4, RPL18, PAIP2, EGFR, RPLP0,
LMNA, MCTP1, EEF1A2, GALNT18, SLC2A13, UNC13A, PLAUR, ARHGAP24, MPRIP, BBX, DGKD, SLC35F3, FBXW7, REEP3, SYTL2, PRSS23, MITF, WIPF1, NCOR2, TCF7L1, ATP2B1, NBEA, CLSTN1, PPP1R13L, CUX1,
EPHA2, MAML3, DOCK3, DNAJC22, NEBL, SLC44A5, IGF1R, PARD3, DYM, MTCL1, CPA6, GUCY1A2, PKD1L2, DCBLD1, PCSK5, SH3PXD2B, EMP1, APMAP, OSBPL10, CADM1, ERC2, PAPPA, TTC3, TTC28, SLC27A2,
CLMN, FHIT, GNPTAB, FBXL2, AAK1, TNPO3, TGM2, STRBP, VPS13C, EVI5, FOS, NMNAT2, SNAP25, CRIM1, RPL37, SVIL, NHS, SSR1, CHD4, BRD4, INPP4B, SNX6, ITGA3, TPM1, HTRA1,
PDXK, HECTD4, TNFSF15, PTPN13, SNX29, CTSD, GNG7, EPB41L2, PLPP3, LINGO2, SETD7, LXN, MEGF8, DST, FBXO11, UPF2, DLGAP4, IMMT, ARL4C, LANCL1, CD151, AGFG1, SLC23A1, CRLS1, SLC25A2,
CHGB, RHOBTB1, MKLN1, MYCBP2, GLI2, PRKAG2, BHLHE40, ABLIM1, GABRB3, LTBP1, NKD1, SLC4A7, PBX1, FOSL1, MELTF, TP63, IL18, NEDD9, VPS54, SMYD3, BAIAP2L1, TNS3, AGPAT4, TNRC18, FGD6,
PDLIM5, EZR, CREB1, NCOA7, CEP290, ORAI2, EHBP1, CRK, ARHGAP18, METAP2, PLCB1, CCDC146, PLD5, SIDT1, TCF12, PCBP2, FRMD3, SLC12A2, CACNG7, TNS4, ARFGEF1, TGFB2, NPAS2, MAP3K13, PCNX2,
COL4A6, RBM20, SP100, ATP2B4, GPCPD1, FMN2, NSMAF, SRGAP1, SIL1, EML4, PICALM, XPC, TACC2, GCC2, NLK, ST8SIA4, MRC2, EEF1D, PSD3, STOX2, DNAH14, LPIN2, TRIM2, NR1D2, ABCC4,
RNF220, SDK2, TNFAIP8, NCKAP5, WSB1, AKT3, ADAM23, JADE1, NRG1, RNF130, FRMD5, DOCK4, ERMP1, PTBP3, DUSP16, SFTPA2, LIMCH1, NUAK2, FNDC3B, UACA, EEF2, NBAS, FOCAD, SEMA4B, ARID5B,
NUCB1, HLA-E, RPL13A, MAGI3, RPS9, PHLDB2, TRAM1, THSD4, ITGAV, RPS11, RAB1A, NTRK3, PTBP2, SMIM14, ZNF704, SERPINE1, UBE2E2, SCD5, SLC44A1, SESTD1, ZMYND8, FA2H, CYP24A1, MAP4K4, PLEKHH2,
LIMA1, PDE3A, KCNT2, GNA12, HOMER2, CFAP44, DCBLD2, ANK3, PPP1R13B, PTPN3, MYOF, PDGFD, SKIL, CNTN1, FSTL4, TPM4, RORA, ABCC3, OLFM2, ARHGAP21, PIAS1, ZMIZ1, ABL2, GALNT10, PPM1H,
SYT1, FRS2, UBE2G2, CACNA1D, MYH9, ELL2, TBC1D8, ALPK2, GLS2, SOCS4, PPP3CB, EGLN1, FILIP1, DDHD1, ABCC1, MON2, TMEM184B, RPS8, GRAMD1B, RPS16, MYO5A, SRPK2, RAP1GAP2, STXBP5, PTGS2,
HIP1, FAM107B, ENSA, ROCK2, CCPG1, DUSP5, ANTXR1, FOXN3, CALU, ETS2, TANC2, MACROD2, HPGD, TMEM41B, SAMD12, CADM2, HDAC8, PPM1B, NR4A3, NSMCE2, ITGB1, ARHGEF28, LPCAT2, CDC42SE2, MGLL,
USP36, PLCE1, MAP1B, PDK4, ECE1, FBXO28, RPLP2, RSPH3, B4GALT1, RAI14, BDNF, RPL15, IQCJ-SCHIP1, ATRX, EPHB2, TBL1X, ARFGEF3, PRAG1, SLC25A43, FOSB, VCL, TOM1L2, KLHL5, CDC50A, UGGT2,
WDR72, TRIO, RERE, SLC38A1, IGF2BP2, PRKCA, CLDN2, AKAP6, COBLL1, RASAL2, HSPA5, MED13L, PTPRF, TESC, NRAS, BMP6, GRAMD1A, PLCB4, FBXL20, SH3PXD2A, PPARG, AKAP13, RPS17, MYO1E, ST3GAL1,
PRKD2, CHST11, CD59, PCED1B, RBMS2, FOXP1, SPINT2, PEAK1, ZNF638, CNNM1, SPATS2, GPRC5A, TSPAN14, WWP1, SCN9A, KHSRP, EPS8, MAML2, MYO1D, CKAP4, POC1B, LIPH, ANK2, ANKIB1, SLIT3,
NR6A1, NR4A1, UTY, CD44, VCAN, ZSWIM5, TEX9, ARMC9, SOX4, ZFP36L1, MUC5B, XPR1, BICD1, YBX3, RPL7A, LGMN, RPN1, SUSD1, ZBTB38, ITGB5, RANBP9, DCP1A, KDM5B, DOCK5, GPC1,
ZNF566, RALGAPA2, RAB11FIP1, SLC7A11, PKN1, AXL, LOC102724023, OGA, SENP6, AUTS2, CSNK2A2, VPS53, SFMBT2, SBF2, PALLD, DNAJC11, ELOF1, HIBADH, PDE4B, BMPR1B, FN1, BICC1, THSD7A, SPECC1, FAT3

Down-regulated or lower (500):
AAGAB, AARS1, ABCC2, ABL1, ACACA, ACBD6, ACLY, ACTG1, ACTN1, ACTN4, ACTR2, AGPAT5, AGR2, AHCYL2, AKAP12, AKR1B10, AKR1C1, AKR1C2, AKR1C3, ALDH1A1, ALDH3A1, ALDH3B1, ANAPC1, ANAPC16, ANKRD11,
ANP32A, ANP32B, ANXA1, ANXA2, ARHGAP11B, ARHGAP26, ARID1B, ARMH3, ASAP2, ASCC1, ASPH, ASPM, ASXL1, ATAD2, ATAD5, ATE1, ATL2, ATOSA, ATP2A2, B4GALT5, BAZ1A, BCAS3, BLTP2, BLTP3B, BLVRB,
BNIP2, BPTF, BRAF, BRCA1, BRCA2, BRIP1, BSG, CACNA2D1, CAPZA2, CBX5, CCDC47, CCT4, CDC27, CDHR3, CENPF, CENPK, CENPP, CEP170, CERS6, CHD1, CHD1L, CKAP5, CLINT1, CLIP1, CMIP,
CMSS1, CNTNAP3, CNTNAP3B, COMMD1, COMMD10, COX5A, COX8A, CPLANE1, CREBBP, CSDE1, CSNK1A1, CTNNA1, CUL1, CYP4F3, DAPK1, DARS1, DCAF1, DDX17, DDX27, DDX46, DDX52, DDX55, DDX56, DENND1A, DGKG,
DHDDS, DHRS3, DIAPH3, DIP2B, DIS3L, DNA2, DNAJC3, DNAJC5, DRC8, DYNC1H1, E2F3, EAPP, ECPAS, ECT2, EEA1, EEIG1, EFNA5, EIF2B3, EIF3I, EIF4B, EIF5B, ELF2, ENO1, EPB41, EPB41L1,
EPC2, EPHA6, EPHX1, ETFA, EXT1, EXT2, FADS2, FAF1, FAF2, FAM168B, FAM222B, FANCM, FASN, FBXO17, FDPS, FLNA, FLNB, FLOT1, FNBP4, FOXK2, FTH1, FTL, FXYD2, G3BP1, GALNT2,
GAPDH, GAREM1, GARRE1, GART, GBE1, GCLC, GCLM, GCNT2, GDI2, GEN1, GLDC, GLIS3, GMDS, GMPS, GNAQ, GNB5, GNE, GNPDA1, GPAT3, GPC6, GPRIN3, GPX2, GRB2, GSR, GULP1,
HACD1, HACD3, HADHA, HAUS6, HDGF, HDLBP, HERC1, HGD, HIF1A, HIPK3, HJURP, HNRNPA2B1, HNRNPH1, HP1BP3, HSD17B11, HSP90AA1, HSP90AB1, HSPA4, HSPA8, HSPD1, IARS1, IGSF11, IMMP2L, INO80, INO80D,
ITSN1, JMJD1C, JUP, KAT6B, KATNBL1, KCTD1, KHDC4, KIAA0319L, KIF13A, KIF18B, KLF5, KNTC1, KPNB1, KRIT1, KRT18, KRT8, KRT81, KTN1, KYNU, LAMC1, LARP1, LARP4B, LARS1, LDHA, LGR4,
LIMD1, LIN54, LITAF, LMBR1, LOC112694756, LPP, LRP8, LSM14A, MACF1, MAPK6, MCM10, MCM4, MCM8, METTL16, MFF, MGST1, MGST3, MINK1, MIS18BP1, MKI67, MLLT3, MMAB, MMS19, MPG, MPHOSPH9,
MSI2, MSL2, MTCH2, MTMR12, MUC5AC, MVP, MYO10, MYO18A, MYO19, NAA50, NAP1L4, NCOA2, NCOR1, NDUFAF6, NDUFB6, NEB, NEIL3, NF1, NFE2L2, NFIB, NFX1, NOP2, NOP58, NOSTRIN, NPEPPS,
NPM1, NQO1, NQO2, NR2F2, NRIP1, NT5C2, NUCKS1, NUP160, NUP214, OPA3, OPHN1, OSGIN2, PACS1, PACSIN2, PAFAH1B1, PAICS, PANK2, PARN, PARP1, PCBD2, PCDH9, PCDHB16, PCYOX1, PDE10A, PDE8A,
PFN1, PHACTR4, PHB2, PHC3, PHGDH, PIBF1, PIK3C2A, PIK3CB, PIP5K1A, PKM, PLCH1, PLEC, PLEKHA5, PLEKHA6, PLIN3, POLA1, POLA2, POLK, POLR2L, POTEF, PPIB, PPM1G, PPP1R12A, PPP1R9A, PPP6R3,
PRELID2, PRKDC, PRMT3, PRPF3, PRPF40A, PRPF6, PRPF8, PRRC2B, PRRC2C, PSMA4, PSMD12, PSMD5, PSMF1, PSPH, PTGES2, PTGES3, PTGR1, PTP4A2, PTPN12, PTPRK, PUM1, PUM2, PUM3, PUS7, QRICH1,
R3HDM2, RAB10, RAB3GAP1, RABEPK, RAD51B, RARB, RBBP4, RBFOX3, RBL1, RBM14-RBM4, RBPMS, RC3H1, RDH10, RDH11, REL, RILPL1, RIOK3, RNASE1, RNASE3, RNF19A, RNGTT, RPH3AL, RPL4, RPRD2, RPS29,
RPTOR, RREB1, RRP12, RUFY2, RUSC2, S100A10, S100A11, S100A4, S100A6, SCD, SCFD2, SEPTIN9, SETD5, SF3B3, SH3D19, SHANK2, SIPA1L3, SKA2, SLC1A5, SLC22A23, SLC25A21, SLC39A11, SLC3A2, SLC45A4, SLC7A5,
SMAD3, SMC3, SMC4, SMCHD1, SMURF1, SNRNP200, SNRPA, SNRPB, SNRPD2, SPIDR, SPPL2A, SQSTM1, SRFBP1, SSBP1, STAG2, STAT3, SUPT16H, TAF1, TAF15, TAF3, TALDO1, TANGO6, TAOK3, TAPBP, TASOR2,
TASP1, TBC1D14, TBC1D5, TBCA, TBL1XR1, TCF7L2, TCTN3, TEAD4, TET3, TFDP2, TFPI, THADA, THRB, TKT, TLK1, TM4SF1, TMEM131, TMPO, TMSB10, TNPO1, TNRC6A, TOP2A, TOR1AIP2, TP53, TPM3,
TPR, TPX2, TRAF3, TRIP12, TRIP4, TSPAN4, TTC17, TULP3, TXN2, TXNRD1, U2SURP, UBA2, UBAP2, UBB, UBC, UBE2K, UBE2L3, UBE2R2, UBL4A, UBQLN1, UBTF, UCK2, UGDH, UIMC1, UNK,
USP32, USP33, USP34, USP9X, VAPA, VAV3, VCP, VIM, VTI1A, WDR33, WDR62, WNK1, WWOX, WWTR1, XPNPEP3, XPO1, XPO4, XRCC6, YWHAE, ZCCHC7, ZFR, ZKSCAN1, ZNF146, ZRANB3, ZZEF1
